Gene list: Monoethylhexylphthalate
Species: Homo sapiens
Database: Enrichr library LINCS L1000 Chem Pert Consensus Sigs
Set type: genes differentially expressed after treatment with a drug or compound
Resource: https://maayanlab.cloud/sigcom-lincs/#/Download

Up-regulated or higher (249):
ABLIM1, ACAA1, ACKR1, ACLY, ADAMTS1, ADIRF, AGT, AIM2, AKAP7, AKT1, ALDH1A1, ALDH1A3, ANPEP, ANXA5, APLP2, APOBEC3A, APOBEC3G, APOD, AQP1, AQP3, AQP4, ARHGEF3, ASRGL1, ATP6V0E2, BBOX1,
BEX1, BPIFA1, CAMKK2, CARMIL1, CAVIN2, CCL8, CCNB1, CCR7, CD2, CD93, CDH2, CDH3, CDH6, CDKN2A, CETN2, CFI, CHI3L2, CHL1, COG5, COL9A3, COXFA4L2, CPM, CS, CSGALNACT1, CSPG5,
CST3, CST7, CSTA, CSTB, CTSH, CTSW, CUX1, CX3CL1, CXCL11, CYB5A, CYP26B1, DAZAP2, DEFB1, DHCR24, DIRAS3, DRAP1, DRC9, EGR1, EGR3, EIF4G1, ELOVL5, EMP1, ENDOD1, EPHA4, ESYT1,
FABP7, FGF9, FGG, FOLR1, FOSL2, FPR1, FYB1, GALNT14, GDI2, GIMAP4, GIMAP5, GLG1, GNLY, GNS, GPC3, GPD1L, GPI, GPRC5A, GPX3, GTPBP8, GZMB, HBB, HERC6, HMGCS1, HOXC10,
HOXC6, HS3ST1, HSPA12A, HSPA2, HSPA6, ID4, IFI44L, IFIT2, IFIT3, IGFBP2, IKZF1, IL1RN, IL7R, INHBB, IRX5, ITK, JPT1, KCNJ15, KCNJ16, KCNK3, KLF13, KLK10, KRAS, KRT17, KRT5,
KRT6A, LAMP1, LAMP3, LEPROT, LGALS2, LGALS3, LILRB4, LPAR2, LSM5, LTF, LY6D, LYRM4, MAMLD1, MAOB, MAP2K5, MAPK13, ME1, MGP, MMP1, MSLN, MSMB, MT1M, MX2, NAAA, NDNF,
NEDD9, NELL2, NETO2, NFIC, NMB, NPTX1, NR2F2, NR4A1, NRN1, NSG1, NTRK2, OAS2, ORMDL2, OSBPL10, PCSK1N, PDLIM4, PDZK1, PDZK1IP1, PEBP1, PECR, PFKFB3, PFKP, PGC, PHYH, PLSCR3,
PNMA2, PRDX2, PRF1, PTGER4, PTPRN2, QPCT, RAI2, RASGRP1, RASSF4, RBM3, RELB, RHOB, RNF167, RRM2, RTP4, S100A10, S100A11, S100A2, S100B, SAMHD1, SERPINA1, SERPINA3, SERPINE2, SFRP1, SFTPA2,
SFTPB, SHLD2, SLC17A3, SLC19A1, SLC22A4, SLC27A2, SLC27A3, SLC3A1, SLC44A4, SLC47A1, SMYD2, SNAP25, SNX10, SNX11, SORD, SOSTDC1, SPOCK2, ST6GALNAC2, STAR, SUCLG2, TACSTD2, TCN2, TGFA, TGFBI, TGFBR2,
TGFBR3, TLR1, TLR4, TLR8, TM4SF1, TM7SF3, TMEM100, TMEM35A, TNFRSF9, TNFSF10, TRAT1, TRIB2, TSC22D1, TSPAN1, TSPAN8, TUBB2A, TUBB2B, TXNDC9, TYMP, VPS35, WT1, XAF1, YME1L1, ZHX2

Down-regulated or lower (245):
GOLGA8A, FBXL12, EML1, GALNT12, KIAA0753, TUT4, USP25, DMTF1, CD52, IFI16, PCGF3, MLPH, TARDBP, BTG3, FRYL, UPF3B, GSTZ1, DTX4, IFRD1, OSR2, DCN, ITM2C, GSDMB, FERMT2, ZFAND5,
EIF5, DIPK1A, ELK3, TAB2, TUFT1, SNAI2, GAS6, NR3C1, SPINK1, CRP, GREM1, CRISP3, COL10A1, CLINT1, GAS1, RGS1, CHN1, PDLIM3, KDM6A, FNBP1L, PCNA, MARK3, HNRNPH1, SSBP2, ACYP1,
MAGEB2, SEL1L, FANCL, MEIS2, CEACAM7, DEPTOR, FUBP1, CD69, TBC1D2B, ASPN, PRKCI, PCM1, ITSN2, OGT, MMP9, RSRP1, PFN2, ANKRD28, PXDN, PERP, CDC20, SLC38A2, CCNB2, PIK3C2B, CCNL1,
PDE10A, ABHD4, PLK1, GRB10, PNN, USP48, SRGN, NXN, VPS13B, ECM1, PIEZO1, LUM, DNTTIP2, USP9X, GLT8D2, CHAC1, GULP1, CYP26A1, UBR5, POU2AF1, PTGIS, GRAMD2B, BLNK, SCD5, RGS5,
JMJD6, HHEX, YTHDC1, PDGFRL, SHB, MYB, MSL2, LOX, THOC1, ACTC1, ZMIZ1, ARHGAP32, SULF1, GOLGA8H, KANK2, NCK1, DPYD, FSTL1, VDAC1, CHI3L1, PLEKHJ1, PRG2, COL5A1, ACTG2, ADGRA3,
FST, ARMCX2, PTP4A2, COL14A1, DDIT4, PSAT1, ZDHHC11, HSD17B6, STK3, FAP, EMILIN1, PDGFRA, OPN3, PSMD2, CXCL13, TP53BP2, LOXL2, CTSK, CHIC2, VEGFC, SCPEP1, LPIN1, NOTCH1, ULK1, PTPN13,
DPYSL2, RND3, RAB9A, PNISR, VPS13C, RGS17, SNX7, PLAT, DDX3X, COL4A5, GSE1, MAGEA6, PODXL, HSD17B2, MAGEA3, TRAF5, OFD1, ZNF423, JCHAIN, SRSF5, LIMCH1, CCNG2, MAP7, THBS2, STAB1,
ALCAM, SESN1, HERC1, DMD, BTAF1, EFEMP1, CEACAM6, PALLD, MED14, SEC24D, TPBG, ARHGEF12, COL4A6, IFT20, DVL3, ZNF83, BID, HPGD, CLK4, UBE3B, CD34, CXCL12, GABRE, CTNND1, SQSTM1,
TCIRG1, CPNE1, FTH1, TPM2, E2F2, ID3, PDE4DIP, EPB41L4B, FBLN1, DSE, WDR19, TIMM9, EPHA3, PLCXD1, DAAM1, ABCA5, DST, ZEB1, CHRDL1, OXTR, ENGASE, ZMYM4, S100PBP, FXR1, ZNF580,
CHKA, CLDND1, CLIC4, LUC7L3, DNTT, MZB1, RAPGEF2, ATP10D, ACTA2, MN1, PSD3, DCUN1D4, POSTN, RAB40B, KRT7, COMP, MFAP5, IPO13, PCOLCE, KIF14
